Gene list: CPC008 HCC515 6H-ncgc00241071-01-10.0
Species: Homo sapiens
Database: Enrichr library LINCS L1000 Chem Pert
Set type: genes differentially expressed after treatment with a drug or compound
Resource: https://clue.io/

Up-regulated or higher (79):
- AAK1 (AP2 associated kinase 1)
- AASS (aminoadipate-semialdehyde synthase)
- ABHD6 (abhydrolase domain containing 6, acylglycerol lipase)
- ACD (ACD shelterin complex subunit and telomerase recruitment factor)
- ACO2 (aconitase 2)
- ACSF2 (acyl-CoA synthetase family member 2)
- ALDH9A1 (aldehyde dehydrogenase 9 family member A1)
- ALDOA (aldolase, fructose-bisphosphate A)
- AOX1 (aldehyde oxidase 1)
- ARID4B (AT-rich interaction domain 4B)
- ATG9A (autophagy related 9A)
- ATP6V0E1 (ATPase H+ transporting V0 subunit e1)
- BAG3 (BAG cochaperone 3)
- BRD3OS (BRD3 opposite strand)
- CDC14B (cell division cycle 14B)
- CEP104 (centrosomal protein 104)
- CHAC1 (ChaC glutathione specific gamma-glutamylcyclotransferase 1)
- CLEC1B (C-type lectin domain family 1 member B)
- CREB3L1 (cAMP responsive element binding protein 3 like 1)
- CRTAP (cartilage associated protein)
- CTNNAL1 (catenin alpha like 1)
- CXCR5 (C-X-C motif chemokine receptor 5)
- DTNA (dystrobrevin alpha)
- DUSP7 (dual specificity phosphatase 7)
- ELF5 (E74 like ETS transcription factor 5)
- ENTREP3 (endosomal transmembrane epsin interactor 3)
- EPOR (erythropoietin receptor)
- FERMT2 (FERM domain containing kindlin 2)
- FGFR4 (fibroblast growth factor receptor 4)
- FOXM1 (forkhead box M1)
- FSD1 (fibronectin type III and SPRY domain containing 1)
- GAPDH (glyceraldehyde-3-phosphate dehydrogenase)
- GRIK1 (glutamate ionotropic receptor kainate type subunit 1)
- GTPBP8 (GTP binding protein 8)
- H2BC8 (H2B clustered histone 8)
- IGHM (immunoglobulin heavy constant mu)
- IL13RA1 (interleukin 13 receptor subunit alpha 1)
- INF2 (inverted formin 2)
- ING1 (inhibitor of growth family member 1)
- ITGB1BP1 (integrin subunit beta 1 binding protein 1)
- ITIH3 (inter-alpha-trypsin inhibitor heavy chain 3)
- ITPR1 (inositol 1,4,5-trisphosphate receptor type 1)
- KBTBD2 (kelch repeat and BTB domain containing 2)
- KCNK5 (potassium two pore domain channel subfamily K member 5)
- KCTD7 (potassium channel tetramerization domain containing 7)
- LGALS8 (galectin 8)
- LIMK2 (LIM domain kinase 2)
- LRTM1 (leucine rich repeat transmembrane protein 1)
- MAPK1IP1L (mitogen-activated protein kinase 1 interacting protein 1 like)
- MAPRE3 (microtubule associated protein RP/EB family member 3)
- MARS1 (methionyl-tRNA synthetase 1)
- MAU2 (MAU2 sister chromatid cohesion factor)
- MLEC (malectin)
- MSX1 (msh homeobox 1)
- MTERF3 (mitochondrial transcription termination factor 3)
- NFKBIB (NFKB inhibitor beta)
- NRIP3 (nuclear receptor interacting protein 3)
- NRXN3 (neurexin 3)
- NSDHL (NAD(P) dependent 3-beta-hydroxysteroid dehydrogenase NSDHL)
- PATJ (PATJ crumbs cell polarity complex component)
- PLEKHH3 (pleckstrin homology, MyTH4 and FERM domain containing H3)
- PNMA2 (PNMA family member 2)
- RBKS (ribokinase)
- RELB (RELB proto-oncogene, NF-kB subunit)
- RRP1B (ribosomal RNA processing 1B)
- SNHG20 (small nucleolar RNA host gene 20)
- SYT1 (synaptotagmin 1)
- SYT11 (synaptotagmin 11)
- TAFAZZIN (tafazzin, phospholipid-lysophospholipid transacylase)
- TBC1D1 (TBC1 domain family member 1)
- TCP10L (t-complex 10 like)
- TIMM9 (translocase of inner mitochondrial membrane 9)
- TJAP1 (tight junction associated protein 1)
- TP53AIP1 (tumor protein p53 regulated apoptosis inducing protein 1)
- TRAPPC3 (trafficking protein particle complex subunit 3)
- TSKU (tsukushi, small leucine rich proteoglycan)
- USP15 (ubiquitin specific peptidase 15)
- WASHC3 (WASH complex subunit 3)
- YME1L1 (YME1 like 1 ATPase)

Down-regulated or lower (72):
- ADCY2 (adenylate cyclase 2)
- ARID1A (AT-rich interaction domain 1A)
- ARPC4 (actin related protein 2/3 complex subunit 4)
- ASAP3 (ArfGAP with SH3 domain, ankyrin repeat and PH domain 3)
- ATP13A3 (ATPase 13A3)
- ATXN7L1 (ataxin 7 like 1)
- B3GALT1 (beta-1,3-galactosyltransferase 1)
- BCAT2 (branched chain amino acid transaminase 2)
- BLZF1 (basic leucine zipper nuclear factor 1)
- BRAP (BRCA1 associated protein)
- C2 (complement C2)
- CALCB (calcitonin related polypeptide beta)
- CAPN1 (calpain 1)
- CBL (Cbl proto-oncogene)
- CDC14B (cell division cycle 14B)
- CEP135 (centrosomal protein 135)
- CHRNB1 (cholinergic receptor nicotinic beta 1 subunit)
- CIB2 (calcium and integrin binding family member 2)
- CLDN7 (claudin 7)
- CNTNAP1 (contactin associated protein 1)
- COL8A1 (collagen type VIII alpha 1 chain)
- CPS1 (carbamoyl-phosphate synthase 1)
- CPS1-IT1 (CPS1 intronic transcript 1)
- CREB1 (cAMP responsive element binding protein 1)
- CSPG4 (chondroitin sulfate proteoglycan 4)
- CYP2A6 (cytochrome P450 family 2 subfamily A member 6)
- CYSLTR2 (cysteinyl leukotriene receptor 2)
- DHRS2 (dehydrogenase/reductase 2)
- DIAPH2-AS1 (DIAPH2 antisense RNA 1)
- DLGAP1 (DLG associated protein 1)
- DNAL4 (dynein axonemal light chain 4)
- DPYD (dihydropyrimidine dehydrogenase)
- DRD1 (dopamine receptor D1)
- DSCR4 (Down syndrome critical region 4)
- EEF1D (eukaryotic translation elongation factor 1 delta)
- EIF4A1 (eukaryotic translation initiation factor 4A1)
- FAM53B (family with sequence similarity 53 member B)
- FBXO38 (F-box protein 38)
- FGA (fibrinogen alpha chain)
- FUT9 (fucosyltransferase 9)
- GCAT (glycine C-acetyltransferase)
- GNG11 (G protein subunit gamma 11)
- GRIN1 (glutamate ionotropic receptor NMDA type subunit 1)
- GUCY1B1 (guanylate cyclase 1 soluble subunit beta 1)
- GULP1 (GULP PTB domain containing engulfment adaptor 1)
- H1-1 (H1.1 linker histone, cluster member)
- HEG1 (heart development protein with EGF like domains 1)
- HHEX (hematopoietically expressed homeobox)
- IDH1 (isocitrate dehydrogenase (NADP(+)) 1)
- NFX1 (nuclear transcription factor, X-box binding 1)
- PLSCR1 (phospholipid scramblase 1)
- PLXDC1 (plexin domain containing 1)
- PLXNA1 (plexin A1)
- PODXL (podocalyxin like)
- PSMC6 (proteasome 26S subunit, ATPase 6)
- PTGS1 (prostaglandin-endoperoxide synthase 1)
- PTK2B (protein tyrosine kinase 2 beta)
- PVRIG (PVR related immunoglobulin domain containing)
- PYGL (glycogen phosphorylase L)
- RAP1GAP (RAP1 GTPase activating protein)
- RPL31 (ribosomal protein L31)
- SIKE1 (suppressor of IKBKE 1)
- SIRT5 (sirtuin 5)
- SLC22A1 (solute carrier family 22 member 1)
- SLC38A6 (solute carrier family 38 member 6)
- SLC38A7 (solute carrier family 38 member 7)
- SSTR3 (somatostatin receptor 3)
- TMEM258 (transmembrane protein 258)
- TMEM267 (transmembrane protein 267)
- TNFRSF4 (TNF receptor superfamily member 4)
- USP22 (ubiquitin specific peptidase 22)
- ZNF862 (zinc finger protein 862)
